Gene set: 7d DNP
Species: Rattus norvegicus
Database: Enrichr library TG GATES 2020
Set type: genes differentially expressed in rat or human cells and tissues after a compound
Resource: https://toxico.nibiohn.go.jp/english/

Genes (42):
Gsta3 Itga7 Serpina5 Cela1 Mal2 Adgrv1 Pik3r1 Sall1 Krcc1 Resp18 Clic2 Csad Rtn4 Mbp Asns Mpzl2 Cyp4a1 Cdc50b Col4a5 C8h11orf71 Tnfrsf9 Uros Spin2b Lox Gpt
Gnat3 Gatb Parp4 Tppp Fam149a Ugt2b1 Lgals2 Ca2 Mme Cxcl13 Mmd2 Lias Inpp1 Pip4p2 Rsad2 Sdc1 LOC100910237
